Gene set: glaucoma associated with systemic syndromes DOID-1686 mouse GSE26299 sample 487
Species: Mus musculus
Database: Enrichr library Disease Perturbations from GEO
Study: GSE26299
Set type: genes differentially expressed in disease samples or models against controls
Resource: http://www.ncbi.nlm.nih.gov/geo/

Up-regulated or higher (255):
Trim30d Mns1 Isg20 1200016E24RIK Prg4 Col4a6 Gas7 Timp1 Cdk1 Galnt12 F2rl1 Ankrd1 Ptx3 Epha2 Nuf2 Fhod1 Vcam1 Gm19313 Lcn2 Cenpe Irs2 Pmp2 Cnn1 Ckap2l Il6
Rps15a-ps6 Plekhg2 Lncpint Fosl1 Gale 9630050E16Rik Gm9706 Gckr Bst2 Il1b Myc AU015263 Apol9b Tspan15 Rsad2 Traf2 Aqp5 Smim3 LOC100048884 Jak3 Sprr1a Igh-VJ558 Ccl7 Mmp10 Mup7
4921509J17Rik Rsph1 AIM1 Pkp2 Lmcd1 Mmp11 Ereg Tnnt2 9230110K08Rik Herc6 Enkd1 Ccdc163 Bst1 Kcnj15 Prelp Igfbp2 C130090I23Rik Arg1 5430411C19Rik Tnfrsf12a Cdh13 Klhl29 Mmp13 Ctps1 Loxl2
Irf7 Drc10 Ccl2 Gnb3 Ccnb2 Alox15 Med9os Cda Glb1l3 Cenph Spcs3 Rrm2 Sbsn Mup10 Cdcp3 5930405F01Rik Ngf Gm20555 Ca9 Pdlim4 Osmr Raet1a Slfn4 Adamts8 Il34
Fstl3 Loxl3 Coq8b Calcb Birc5 Rin1 Zbp1 Isg15 Tnc Glycam1 Gm10941 Cks2 Ube2c Ifi44 Oasl2 2200002D01Rik Serinc2 Cdkn1a Lif 2610028D06Rik Dnah11 Akr1b8 Lrrc23 Gm4274 Fgd2
Serpine1 Crym Ncapg Vdr Stat4 Glipr2 Saa3 Slc9b2 Csrnp1 Dnph1 Maff H3c2 Nupr1 Gm2590 Tex52 D130062J21Rik Tubb2a-ps2 Prc1 Sdr42e1 Gbx2 Josd2 Trib1 Has2 Tk1 Il11
A2m 4833438C02Rik Upp1 Cfi Nes Bub1b Cd109 Asf1b Drc12 Pmaip1 Clcf1 Slc14a1 Oasl1 Aste1 Ifi202b Saa1 Hp Sox30 Ccna2 Hsd17b2 Tlr2 P2rx5 2310079F09Rik Ahrr Bdkrb2
G530011O06Rik Plat Dock10 Mki67 2900011L18Rik Tnfaip6 Socs3 Coxfa4l3 Mx1 Arid5a Aspg 4833444G19Rik Krt19 Edn2 D2Ertd295e Slc44a3 Vgf Parpbp Rnf207 Pbk Saa2 9330159M07Rik Ifitm10 Cxcl10 Dusp5
C78760 Hbegf Clec18a Bcl3 Pfkfb1 Ctsw Insl3 Adamtsl1 Dmkn Slc39a14 Ccl21a 4930403D09Rik Gm20204 Nox4 Serpina3n Cxcl13 Cebpd Kif20a Csprs Ache Ptrh1 Msln Ckap2 Lin7b Lrg1
Tfpi2 Mthfd2 Fam167a Gpr31b Bmp1 BB045044 Usp18 DXErtd242e Trpm6 Vcan Igfbp3 Zbtb48 Cfap126 Lrrc2 Xrcc1 Rcan1 Adamts4 S100a3 Psmc3ip 9430012M22Rik Ptprn LOC433053 Scg2 Crlf1 Pglyrp1
D4Ertd103e Oas1a Mlf1 S100a9 B9d1

Down-regulated or lower (345):
1110002E22Rik, 1110003F02Rik, 1700008F19Rik, 1700013D24Rik, 1700025K04Rik, 1700048F04Rik, 2010109A12Rik, 2210411G17Rik, 2310030G06Rik, 2310076G05Rik, 2810004I08Rik, 2900012M01Rik, 3300002P13Rik, 4832441B07Rik, 4921511E18Rik, 4930426D05Rik, 4930442G15Rik, 4930448D08Rik, 4930503E14Rik, 4930519D14Rik, 4930554G24Rik, 4930571B16Rik, 4933426B08Rik, 4933438A12Rik, 5033425G24Rik,
5730521K06Rik, 5930409G06Rik, 9230109A22Rik, 9430027B09Rik, 9430087N24Rik, 9530001P21Rik, A030003K21Rik, A030014E15Rik, A230059L01Rik, A430110A21Rik, A630035D09Rik, A830029E22Rik, AA407787, Adam6b, Adh1, Adrb2, Agtr1b, AI448005, Akr1c14, Aldh3a1, Aldoc, Alpi, Alx1, Aox3, Atp1b4,
Atp6v0d2, AU014876, AU015449, AU022751, AU023617, AW557046, B330016D10Rik, B3gnt9, B830032F12, BC028789, BC030500, BC089597, Bcan, Bcas1, C030011I16Rik, C030026M15Rik, C030044M21Rik, C030047K22Rik, C230014O12Rik, C76938, C77649, C78024, C78200, C78888, C79240,
C79250, C79557, C79744, C87033, C87487, Ca6, Camp, Ccl8, Cd209e, Cd300lb, Cdc50b, Cdh1, Cdh9, Cdkn1c, Chrna6, Chsy3, Cldn10, Cldn8, Clec14a, Clec4n, Cma1, Cntn3, Coro2b, Cox8c, Cpa3,
Crppa, Cryba1, Crybb2, Crygf, Ctnna2, Ctsf, Ctxnd1, Cyp27a1, Cyp2c29, Cyp2c38, Cyp2c54, Cyp2e1, Cyp3a11, Cyp4b1, Cysltr1, D17Ertd191e, D19Ertd79e, D3Ertd547e, D4Ertd179e, D5Ertd163e, D6Ertd47e, D730005E14Rik, D9Ertd496e, Dct, Defa-rs10,
Defa15, Defa22, Crp, Dmrta1, Dsc1, Dtd1, E330034G19Rik, E330037M01Rik, Ecm2, Ecrg4, Egf, Elavl2, Ephb1, Eras, Ermap, Esrp1, Etnppl, Ets2, Exoc3l2, F8a, Fam107a, Fam13a, Fam24b, Fat3, Fat4,
Fcer1a, Fgf12, Fpr3, Gabre, Gatd1, Gdf10, Gdi1, Gjb2, Gjb6, Gm10997, Gm11681, Gm12669, Gm14634, Gm15577, Gm19619, GM2717, Gm38457, Gm6297, Gm9930, Gpc3, Gpr50, Gprasp1, Grm4, Gsdmc4, Gsta1,
Gsta2, H19, H2-Ea, H2-Eb1, H2-Q2, Hao1, Hhatl, Higd1c, Hmcn1, Hoxc8, Hpgd, Hpse, Hs3st5, Hsd3b2, Htr2c, Ifitm7, Ighg, Ighg1, Ighg2b, Ighv1-72, Igkv6-23, Igkv8-30, Iglc3, Ipcef1, Kazald1,
Kcnip4, Kcnmb2, Kctd12, Kera, Klk1, Krt73, Krtap1-5, Krtap3-2, Krtap6-1, Krtap9-22, Lce1a1, Lce1h, Lce1i, Lemd1, Lhx9, Lim2, LOC100041885, LOC102634076, LOC102640479, Lpar4, Lrat, Lrrc75b, Lrrtm4, Magef1, Matn3,
Mcf2, Mcoln3, Mcpt2, Mcpt4, Mlana, Mlph, Mmp12, Mobp, Mog, Mrgbp, Mrgpra3, Mrgprb1, Mylk4, Myod1, Nanog, Nccrp1, Nptx1, Ear2, Nrk, Nsmce4a, Ntmt2, Nts, Oca2, Ogn, Olfm4,
OLFR64, Omd, Or11h4, Or14j9, Or52a5, Or52b1, Or52z1, Orm2, Orm3, Otor, P2ry10b, Pabir2, Pabpc4l, Pabpc5, Pappa2, Paupar, Pax3, Pcdh8, Phex, PIH1D3, Pik3r6, Pln, Plp1, Pmel, Pou4f1,
Pou4f2, Ppfia2, Ppfia3, Mbp, Prokr2, Psmc1, Ptchd3, Ptprz1, Rab38, Ranbp3l, Rasgrp3, Reg3b, Reno1, Rgs13, Rimkla, Rrh, Scin, Scrg1, Sde2, Sla, Serpina1c, Serpinb9h, Setd3, Shisa2, Slc16a7,
Slc29a4, Slc39a12, Slc45a2, Smco1, Smim30, Smr2, Snai2, Sox21, Sp7, Speer1h, Sprr2d, Sprr2h, Sptbn4, Srsf12, Strip2, Sult1a1, Susd5, Syde2, Tagln2, Tas2r105, Terb2, Tex26, Timd4, Tm9sf5, Tmed3,
Tmem184c, Tmem278, Tnmd, Tox3, Tpgs2, Tpk1, Trhde, Trim63, Trpv1, Txn1, Tyr, Tyrp1, Unc13c, Unc5d, Uroc1, Usp26, Vmn1r148, Vnn1, Vsnl1, Wee2
